# Doxorubicin-4 mg/kg in Saline-Rat-Heart-5d

Organism: Rattus norvegicus
Source: Enrichr library DrugMatrix
Set type: genes differentially expressed in rat or human cells and tissues after a compound
Resource: https://ntp.niehs.nih.gov/drugmatrix/

Up-regulated or higher (297):
Ppm1a, Tubb5, Itga7, Faap24, Cs, Sesn1, Atp5po, Ctbp1, Vps51, Rrp7a, Gfm1, Hnrnpa1, Dyrk2, Snrpb, Mrps5, Sgcb, Tagln2, Atp5mc2, Psma1, Tacr1, Schip1, Brd2, Cryab, Mrps7, Clcn1,
Snrnp27, Echs1, Ndufa5, Ppfibp1, Marcks, Akt1, Hand1, Ucp2, Kifc1, Atp5f1a, Hrg, Irx4, Prkar2a, Hmgn3, Prc1, Pdia3, Immt, Rrad, Acaa2, Auh, Wdr83os, Cdc42, Mxd4, Micos10, Akr1b1,
Col5a1, Canx, Col4a1, Isg20l1, Psma6, Ahdc1, Lman1, Capn15, Pmp22, Selenof, P4hb, Txnip, Gdi2, Grpel1, Hhatl, Idh3a, Ppm1b, Hopx, Gpcpd1, Nr2f6, Fkbp1a, Cbfb, Scn4a, Apln, Hadh,
Mrpl14, Pacsin2, Bmpr2, Nptxr, Cycs, Pacsin3, Hk1, Tpm4, Hsbp1, Ube2b, Id3, Ddx6, Sccpdh, Cdh13, Dstn, Cox7b, Cdkn2c, S100a16, Psmb7, Ldha, Popdc2, Ube2l3, Pfkm, Cidea, Atp5mc3,
Calm2, Perp, Ppp2r1b, Snx3, Mef2a, Jup, Timm10, Srsf11, Cox8b, Dst, Idh3g, Hcfc1r1, C10h17orf58, Hmga2, Calm3, Sec11a, Suclg1, Tns1, Cd36, Guk1, Prkar1a, Dusp7, Ybx1, Manf, Pecam1,
Mgmt, Bgn, Pgk1, Bola3, Ghdc, Ldb3, Rps20, Rpsa, Rhoc, Tuba1b, Lynx1, Tnpo3, Mfap5, Atp5f1c, Selenow, Nlgn2, Timm23, Herpud1, Sms, Gpc1, Clu, G3bp2, Rab5if, Rhot1, Atp2b1,
Cdkn1a, Eln, Rps19, Col5a3, Scn7a, Mat2b, Fth1, Cxxc5, Tmpo, Gypc, Lamp1, Pde4b, Glod5, Tcp11l2, Tomm22, Mmp2, Scoc, Tsc22d4, Cltc, Arf5, Selenop, Il6st, Pabir1, Adora3, Ldhal1,
Tjp1, Lmod2, Nedd4, Prpsap2, Ddit4l, Fyttd1, Hspa5, Thada, Pecr, Tmed2, Banf1, Fam111a, Mavs, Stmn1, Cpd, Acta1, Mlip, Smad5, Plekhb2, Cavin1, Sert1, C19h1orf198, Mpc1, Gja1, RT1-DMb,
Hmgb2, Inha, Src, Tceal9, Usp5, Vegfa, Selenoh, Pln, Bzw1, Fam162a, Fhl2, Gda, Fhl1, Gsta2, Dnajc9, Acsl1, Tmem256, Dkk3, Mrpl53, Stat3, Chst10, Slc2a4, Nrep, Spink8, Got2,
Hacd1, Dapk1, Kgd4, Rcan2, Mylk3, Casq2, Mgat3, Doc2g, Dnajb9, Trim63, Arf4, Rere, Dennd5a, Usp2, Mgp, Slc25a20, Atp5pb, Slc6a8, Arl6ip5, Wipf3, S100a4, Hspb8, Pcmtd2, Egln3, Pfdn1,
Esd, Vim, Inhbe, Pnrc1, Araf, Atp5f1d, Med1, Snw1, Sdhd, Pklr, Sox18, Rtl8a, Atp5mc1, Plpp3, Rps11, Ccnt2, Tmem65, Wbp1l, Tsen34, Raly, Hspa8, Scfd1, Tubb4b, HIST1H4B, Cd48,
Copg1, Hmgn1, Dusp2, Mrps12, S100b, Pccb, Dhrs11, Rpl10a, Gnao1, Hip1, P4ha1, Rab11b, Timm17a, Stard7, Kcna2, Copa, Txn1, Ltbp4, Ppp1cb, Csrp1, Ehd4, Dock9

Down-regulated or lower (302):
Ndufs2, Anpep, Ola1, Psma5, Folr1, Egln1, Adi1, Psmb3, Rbis, Gstp1, Clpp, Hao2, Npm1, Depp1, Fbxw11, Enc1, Hadhb, Pxmp2, Ciapin1, Rangrf, Cnn3, Cisd3, Ccng1, Ptp4a3, Dgcr6,
Palm2akap2, Atp5mf, Naxe, Ehd2, Sorbs1, Zfp219, Tcp1, Ythdf3, Rapgef5, Uqcrc2, Acy1, Cops9, Igfbp5, Tob2, Anp32e, Lum, Pkp2, Bsg, Ybx3, Cops4, Itgb1bp2, Babam2, Morc3, Adprhl1, Zfp36,
Zfx, Hnrnpm, Slain2, Ivd, Cox17, Ppp1r3c, Bzw2, Acadvl, Pdk4, Ndufb7, Glul, Alas2, Mybpc3, Sparcl1, Smad4, Slc25a3, Ccn2, Nedd8, Trim72, Fahd2a, Nfib, Irf7, Ostf1, Cox5a, Shank3,
Penk, Urgcp, Rpl10, Rpl32, Fos, Rpl29, Bckdhb, Macrod1, Taf4, Flna, Ibsp, Paqr6, Nomo1, Ankrd17, Rpl6, Rpl39, Mfn2, Pcsk7, Urod, Chchd3, Luc7l2, Tle5, Nap1l4, Nudt3, Cisd1,
Abra, Dusp3, Dhrs7c, Tpt1, Thap12, Trpc4ap, Cpt1b, Rps3a, Iftap, Rbpms, Mrps23, Ifrd1, Tmem9b, Npc2, Vmp1, Rnf10, Cox6a2, Jam2, Ugp2, Cox10, Oas1k, Mgll, Ubl3, Rbm39, Asb8,
Usp14, C1qbp, Bag3, Adamts1, Crym, Dcn, Bola1, Xpo7, Cacna2d1, Pxmp4, Rpl12, Rnpep, Jtb, RGD1564906, Amfr, Etfb, Mmp14, Klf6, Rbpms2, Gars1, RGD1561181, Atf3, Vdac2, Rfx7, Ankrd9,
Samm50, Pde4dip, Lamtor2, Lrpprc, Wdr13, Tcf4, Eef2, Rps17, Fam53a, Mrps9, Tmcc2, Phospho1, Sumo3, Ndufb10, Trim35, Golga4, Cstb, Slc25a4, Btg2, Klc2, Jade1, Psme4, Cavin3, Ndufb8, Xirp1,
Srp68, Adnp, Tmem82, Nit2, Plec, Nudt7, Apoo, Coq3, Hnrnpk, Top1, Rps8, Tcea3, Uqcrh, Msl3, Rps6, Sod1, Tnfsf12, Pyroxd2, Prps1, Tpd52l1, Nme2, Tmem38a, Ap2m1, Phb2, Slc35f5,
Mrpl45, Prph, Hspb7, Hbs1l, Arl8b, Acads, Bpgm, Mrpl16, Rps10, Acox1, Tln1, Plcg1, Vegfb, Cdv3l1, Inpp5f, Smpd1, Cuta, Acyp1, Nexn, Khk, Sh3bgr, Slc12a7, Mrpl18, Fabp4, Crat,
Pts, Coq7, Hprt1, Hrc, Rps15, Nnt, Tst, Ndufs6, Fbxw5, Klf9, Sparc, Dsp, Pnpla2, Anapc11, Fads3, Ikzf5, Mcee, Sae1, Ntmt1, Coa5, Park7, RT1-Da, Btf3, Rsad2, Ndufb5,
Akr1a1, Atp1b1, Trex1, Csrp3, Pck1, Cavin2, Retsat, Psmc2, Rnf130, Zfp638, Churc1, Rab24, Ubqln4, Acss2, Acadl, Baiap2, Dmac1, Tmod1, Orai1, Pip4p2, Ifngr1, Cd74, LOC120101643, Dram2, Mdh1,
Tmem126a, Plbd2, Ak3, Lmcd1, Fh, Obscn, Prr14, C18h18orf32, C1h19orf81, Grn, Prp2, Oxa1l, Zcchc7, Ndufaf8, Trak1, Tyrobp, Eif2b4, Nr0b2, Col4a5, Plaat3, Mrps35, Ldaf1, Ldhb, Arhgap21, Bcap31,
Psme1, Dmrt2
